DHRS13
Homo sapiens, Harmonizome dataset CM4AI KOLF21J CRISPRi Gene Perturbation Atlas

dehydrogenase/reductase (SDR family) member 13.  (NCBI Entrez Gene Database, 147015)

Set type: gene perturbation
Association: gene-gene perturbation associations by differential expression of gene A following perturbation of gene B
Measurement: gene expression by RNA-seq

Increased expression (191):
ACP4, ABCC2, CFAP61, RS1, HCRTR2, TACR2, TUBAL3, GRM6, SLC45A2, SERPINB11, ACKR3, SCGB1A1, ACY3, C1GALT1C1L, ETV3L, KCNJ1, GIP, IGFL4, GJB2, TMEM191B, ZNF662, SLC25A41, CD209, TNFSF15, TRIM15,
GLYAT, HES7, LYVE1, FETUB, MUC22, ATOH1, GNG13, LGI1, SOWAHB, CD68, SLC28A3, LILRB5, ZNF556, ABCG5, NCKAP1L, OR2W3, TRIM77, TLX1, TLX2, SIGLEC9, HSD3B1, NAA11, SCGN, ALG10B, OR7D2,
CATSPERH, KRT81, RAX2, GPX6, OR10H4, STING1, PLPP3, SLURP2, CGB3, CFAP206, TENT5D, C17orf113, H2BK1, C8orf90, THSD8, C1QL4, APOBEC4, APOBEC1, COLEC10, USP26, FGD2, LRRD1, FAM90A26, CFHR2, CFHR3,
TSSK4, ACR, FPR2, OAS2, CLDN2, IRF5, NXPE4, CLEC3A, OR8D1, FCER2, SPATA31H1, RASSF9, EIF4E1B, SPATA4, PKDREJ, SLC6A17, EEF1D, DHX15, VNN1, ADORA3, CKLF, CH25H, LRRC43, A3GALT2, NPPA,
PCDHGB5, TP53AIP1, ZNF366, HS3ST6, KIF4B, SLC6A12, SLX4IP, PDK4, GOLGA8O, CXorf58, DKK1, ERVV-1, C1orf105, LGALS12, GPR62, GPR61, SIGLEC16, CTXN3, UTS2R, CHRNA2, SLC38A2, COL17A1, ISLR, IL40, MAPK11,
NUTM2A, RNASE9, RNASE7, TGM1, ANXA2R, TGM6, SLX1B, MMP13, FOXB2, POPDC2, RBP4, R3HDM1, APOA5, RTN4RL1, AQP1, SGCA, FES, PPEF2, GHRH, CYP7A1, MYL2, SLC22A7, SLC10A6, PMCH, MLC1,
ARMCX6, NARS2, DAAM2, FOXJ3, UQCRHL, EWSR1, PARM1, ACTR3, HSPA5, BNIPL, AREL1, CFAP95, PPIP5K1, VPS9D1, C19orf18, PRPSAP2, PRG4, C7orf25, NUP88, ZNF879, IGSF8, PLAUR, UBXN8, TMEM168, SMIM24,
CEP170B, C2CD2, ADARB2, C8orf88, CDV3, SLC5A4, TFAP2C, TRMT2B, IER5, ID3, ELOVL2, NPIPB2, PSMC5, NGEF, MEX3D, ZFP14

Decreased expression (73):
- NKX3-1 (NK3 homeobox 1)
- S100A1 (S100 calcium binding protein A1)
- ACAN (aggrecan)
- SP140 (SP140 nuclear body protein)
- UBE2K (ubiquitin conjugating enzyme E2 K)
- BTK (Bruton tyrosine kinase)
- SERPIND1 (serpin family D member 1)
- COL16A1 (collagen type XVI alpha 1 chain)
- TSN (translin)
- POTEJ (POTE ankyrin domain family member J)
- PLK4 (polo like kinase 4)
- TFDP1 (transcription factor Dp-1)
- PYGM (glycogen phosphorylase, muscle associated)
- GALNT5 (polypeptide N-acetylgalactosaminyltransferase 5)
- OMG (oligodendrocyte myelin glycoprotein)
- ZNF98 (zinc finger protein 98)
- ACTL10 (actin like 10)
- DHRS13 (dehydrogenase/reductase 13)
- CIMAP1D (CIMAP1 family member D)
- DUSP29 (dual specificity phosphatase 29)
- ELFN2 (extracellular leucine rich repeat and fibronectin type III domain containing 2)
- GRIPAP1 (GRIP1 associated protein 1)
- PTP4A1 (protein tyrosine phosphatase 4A1)
- TREH (trehalase)
- CPA2 (carboxypeptidase A2)
- LRRC73 (leucine rich repeat containing 73)
- CCR6 (C-C motif chemokine receptor 6)
- TFPI (tissue factor pathway inhibitor)
- VIPR1 (vasoactive intestinal peptide receptor 1)
- LRRFIP2 (LRR binding FLII interacting protein 2)
- VPS28 (VPS28 subunit of ESCRT-I)
- ZSCAN23 (zinc finger and SCAN domain containing 23)
- CARD6 (caspase recruitment domain family member 6)
- IMP3 (IMP U3 small nucleolar ribonucleoprotein 3)
- PSMF1 (proteasome inhibitor subunit 1)
- ATP5MGL (ATP synthase membrane subunit g like)
- ACOX2 (acyl-CoA oxidase 2)
- NNT (nicotinamide nucleotide transhydrogenase)
- STT3B (STT3 oligosaccharyltransferase complex catalytic subunit B)
- ERF (ETS2 repressor factor)
- HSD17B4 (hydroxysteroid 17-beta dehydrogenase 4)
- ARMC12 (armadillo repeat containing 12)
- FLNC (filamin C)
- USP46 (ubiquitin specific peptidase 46)
- SIRAL2 (SIR2 antiphage like 2)
- DHRS7 (dehydrogenase/reductase 7)
- MUL1 (mitochondrial E3 ubiquitin protein ligase 1)
- LMAN1 (lectin, mannose binding 1)
- HMG20A (high mobility group 20A)
- SLC31A1 (solute carrier family 31 member 1)
- NUMBL (NUMB like endocytic adaptor protein)
- PPP2R3A (protein phosphatase 2 regulatory subunit B''alpha)
- C2CD2L (C2CD2 like)
- TMEM41B (transmembrane protein 41B)
- TNFAIP6 (TNF alpha induced protein 6)
- UNC93A (unc-93 homolog A)
- RIMBP2 (RIMS binding protein 2)
- TRAPPC1 (trafficking protein particle complex subunit 1)
- CEP250 (centrosomal protein 250)
- KLF5 (KLF transcription factor 5)
- LMNA (lamin A/C)
- EEIG1 (estrogen-induced osteoclastogenesis regulator 1)
- MFSD2B (MFSD2 lysolipid transporter B, sphingolipid)
- SGCG (sarcoglycan gamma)
- ACVR1 (activin A receptor type 1)
- BLVRB (biliverdin reductase B)
- PRKDC (protein kinase, DNA-activated, catalytic subunit)
- ANKRD17 (ankyrin repeat domain 17)
- KIF7 (kinesin family member 7)
- ZNF345 (zinc finger protein 345)
- ST8SIA2 (ST8 alpha-N-acetyl-neuraminide alpha-2,8-sialyltransferase 2)
- RNF40 (ring finger protein 40)
- TUT7 (terminal uridylyl transferase 7)
